LJP009 PC3 24H-D-4476-0.37
Homo sapiens, Enrichr library LINCS L1000 Chem Pert

Set type: genes differentially expressed after treatment with a drug or compound
Resource: https://clue.io/

Up-regulated or higher (20):
TCN1, KRT19, DUSP22, TCIM, HPRT1, LDLR, ADD3, NEAT1, TM9SF2, EMX2, TSPYL5, IRS2, PDZD8, ANXA3, JMJD6, FTH1, SLC7A7, S100A12, TREM1, SPRY2

Down-regulated or lower (38):
- HOXC6 (homeobox C6)
- NTRK2 (neurotrophic receptor tyrosine kinase 2)
- SERPINA5 (serpin family A member 5)
- TGFBR3 (transforming growth factor beta receptor 3)
- PLOD2 (procollagen-lysine,2-oxoglutarate 5-dioxygenase 2)
- SPARCL1 (SPARC like 1)
- HOPX (HOP homeobox)
- CD69 (CD69 molecule)
- IGFBP3 (insulin like growth factor binding protein 3)
- HBB (hemoglobin subunit beta)
- XYLT1 (xylosyltransferase 1)
- S100A7 (S100 calcium binding protein A7)
- SELE (selectin E)
- SRPX (sushi repeat containing protein X-linked)
- KRT15 (keratin 15)
- MAOB (monoamine oxidase B)
- DRC9 (dynein regulatory complex subunit 9)
- PDZK1IP1 (PDZK1 interacting protein 1)
- SERPINA3 (serpin family A member 3)
- ENPP2 (ectonucleotide pyrophosphatase/phosphodiesterase 2)
- CAMK2N1 (calcium/calmodulin dependent protein kinase II inhibitor 1)
- TRIM2 (tripartite motif containing 2)
- STAT3 (signal transducer and activator of transcription 3)
- CLU (clusterin)
- SCRG1 (stimulator of chondrogenesis 1)
- TFF3 (trefoil factor 3)
- EFEMP1 (EGF-like fibulin extracellular matrix protein 1)
- LITAF (lipopolysaccharide induced TNF factor)
- SELENOP (selenoprotein P)
- PEG3 (paternally expressed 3)
- CRIP1 (cysteine rich protein 1)
- ENPP1 (ectonucleotide pyrophosphatase/phosphodiesterase 1)
- CCNG2 (cyclin G2)
- MT1E (metallothionein 1E)
- TXNIP (thioredoxin interacting protein)
- GATM (glycine amidinotransferase)
- COL14A1 (collagen type XIV alpha 1 chain)
- IL6 (interleukin 6)
